Organism: Rattus norvegicus
Source: Enrichr library DrugMatrix
Set type: genes differentially expressed in rat or human cells and tissues after a compound
Resource: https://ntp.niehs.nih.gov/drugmatrix/

Up-regulated or higher (300):
Abcb11, Abtb2, Acaa2, Acad8, Acadl, Acadvl, Acat1, Acly, Acsl4, Adora1, Adra2b, Auh, Agxt2, Aif1, Aifm1, Akr1a1, Akr7a3, Alas1, Alb, Ang, Ap2m1, Apcs, Apoa1, Apoa2, Apoe,
Arf4, Arf5, Arl1, Arl8b, As3mt, Asgr2, Asic3, Tat, Atp5pb, Atp6v0b, Atp6v1f, Avpr1a, Azgp1, B3gnt7, Banf1, Bsg, C1qbp, C8b, Calm2, Ccdc80, Ccng1, Cd302, Cdh1, Cdk1, Cdkn1a,
Cdo1, Cela1, CES5, Cfi, Chchd6, Churc1, Cib1, Cib2, Cisd1, Clk4, Clpx, Cmbl, Cops9, Cox14, Cox7a2l, Cpb2, Cpt1a, Cr1l, Crym, Cstb, Ctsh, Cyb5a, Cycs, Cyp17a1, Cyp1a2,
Cyp2a2, Cyp2c11, Cyp2c22, Cyp2c6, Cyp3a18, Cyp7a1, Ddc, Decr1, Depp1, Dhrs1, Dnaja2, Dnase1l3, Dpyd, Dpys, Echdc2, Eef1b2, Eif2s1, Eif2s2, Eif4a1, Eif4ebp1, Emc3, Ephx1, Erp29, Ethe1, F10,
Fabp1, Fabp7, Fam162a, Farsb, Fcgrt, Fkbp11, Fkbp1a, Flna, Fmo1, Fuca1, G0s2, Gabarap, Gadd45gip1, Gamt, Gchfr, Gdi2, Gjb1, Gk, Glyatl2, Gnb1, Gnmt, Golga7, Gorasp1, Grhpr, Grpel1,
Gsta3, Haao, Hacl1, Hadh, Havcr1, Hcfc1r1, Hmga2, Hnrnpk, Hprt1, Hspe1, Icam1, Isca2, Itih3, Ivd, Ivns1abp, Kat2b, Kcna2, Khk, Lamtor1, Lamtor2, Lipc, LOC685548, Lsr, Ltap1, Luc7l2,
Lyve1, Mat1a, Mat2b, Mbd3, Mbl1, Mcee, Mdh2, Mfsd2a, Mgmt, Mgst1, Micos10, Mif, Mrpl15, Mrpl17, Mrpl41, Mrpl42, Mrpl53, Mrps25, Mrps30, Myadm, Myd88, Naxe, Ndufa10l1, Ndufb11, Ndufb5,
Ndufs2, Ndufs7, Nedd8, Nek7, Nipsnap1, Nipsnap3a, Nme1, Nme2, Npc2, Nptxr, Nr0b2, Nr1h4, Nrep, Nudt21, Nupr1, Otc, Pabir1, Park7, Paxx, Pbld1, Pck1, Pemt, Pfdn1, Pfkfb1, Pgam1,
Pgap6, Pigu, Pnpla2, Pnrc2, Pc, Polg2, Pon1, Pon2, Popdc2, Ppp1ca, Ppp1r3c, Prdx4, Proc, Prpsap2, Psmb10, Psmb2, Psmb3, Psmb9, Psmc4, Psmd6, Psmd9, Psme1, Psme2, Ptgr1, Pttg1ip,
Rab11a, Rab29, Rai14, Rbp1, Rcl1, Rdh11, RGD1565157, Rnasek, Rpl10, Rpl39, Rps10, Rps20, Rps8, Rpsa, S100b, Sar1b, Sdf2l1, Sec11a, Sec11c, Serpina3c, Serpina3n, Serpind1, Serping1, Shfl, Shmt2,
Slc10a1, Slc22a7, Slc25a33, Smad5, Smim14, Snw1, Snx3, Sod1, Sparc, Spp2, Srd5a1, Srsf11, St3gal6, Stmn1, Stmp1, Sub1, Sult1b1, SULT1C1, Sult1e1, Tacr1, Taldo1, Tbca, Thnsl2, Timm23, Timm8a1,
Tln2, Tmem205, Tnfrsf9, Tpt1, Tram1, Trap1, Tsku, Tspan12, Ttc1, Txn1, Ube2b, Unc50, Upb1, Uqcrc2, Vdac3, Vmp1, Vom2r40, Vps25, Vps29, Vps51, Vtn, Yipf1, Ypel3, Ywhag, Zfp354a

Down-regulated or lower (300):
Abcc2, Abcc6, Abhd14b, Acaa1b, Acadm, Acads, Acox1, Acp2, Acsl1, Acta2, Acy1, Adh1c, Adipor2, Adora3, Adtrp, Agpat2, Ahcy, Ak3, Akr1c14, Akr1d1, Alcam, Aldh3a2, Ammecr1l, Anapc11, Apoa5,
Apoc1, Arl6ip5, Atf3, Atp13a1, Atp1b1, Atp2b1, Atp5f1d, Atp5mc1, Atp5mc3, Atp5mf, Baat, Babam2, C1qa, C1qc, C3, C4bpb, C9, Ca3, Canx, Cavin3, Cbs, Ccl6, Cd14, Cd63, Cdc50a,
Cdv3l1, Cebpa, Ces1c, Chchd3, Cisd3, Clec4f, Comt, Cope, Cops4, Copz1, Coq3, Cox7b, Cp, Cpne3, Cpt2, Creg1, Csad, Csde1, Csrp1, Cth, Ctsc, Ctsf, Cul3, Cxcl1, Cxcl12,
Cxxc5, Cyp3a23-3a1, Dab2ip, Dcxr, Ddx6, Desi2, Dgat2, Dhrs3, Diaph1, Dmgdh, Dnajc3, Dnpep, Dram2, Dusp2, Ebp, Echs1, Eci3, Ehhadh, Eif3a, Eif5, Enpp1, Esd, F5, Fads1, Fah,
Fasn, Fbxw5, Fetub, Fgb, Fmo5, Foxa2, Ftcd, Fth1, Furin, Fyttd1, G6pc1, Gadd45a, Gars1, Gbe1, Gc, Gda, Glod5, Glul, Gsr, Gsta2, Gstt3, Gucy1b2, Gusb, Hadhb, Hal,
Hao2, Hectd1, Helz2, Hexa, Hhex, Hmgcs1, Hnrnpm, Hp, Hrg, Hsd17b6, Hsd3b7, Hspa5, Hspa8, Hspb8, Hspg2, Id2, Ier2, Inmt, Insig2, Irf2bpl, Itih4, Itm2c, Kctd6, Klf9, Pnp,
Lamp1, Lamp2, Lcat, Ldha, Litaf, Lman1, LOC100125365, LOC120101643, Lrp1, Lrp6, Lypla1, Macrod1, Map2k5, Med1, Mgat4b, Mpc1, Mpnd, Mpp1, Mrpl16, Mrps23, Mrps5, Mtarc2, Mxd4, Napa, Ndufa3,
Ndufb10, Ndufb8, Net1, Nfe2l2, Nfib, Nherf1, Nit2, Nlgn2, Nme3, Nqo1, Nr1h3, Oaf, Orm1, Osbpl9, Osgin1, P4hb, Papss2, Pdia3, Pdia4, Pecr, Pgk1, Pgls, Pgrmc1, Phb2, Phlda3,
Pigr, Plcg1, Pld2, Plg, Plk2, Plpp3, Pmpca, Pmvk, Ppa1, Ppm1b, Prdx2, Prg2, Prodh2, Prph, Psma5, Psmb4, Psmd2, Psme4, Psmg1, Ptprj, Pts, Pxmp4, Qprt, Rack1, Rad23b,
Rarres2, Rbis, Retsat, RGD1561181, Rnf10, Rnpep, Rpl12, Rpl23, Rpl29, Rpl32, Rpl6, Rpp14, Rps11, Rps15, Rps19, Rps3a, Rps6, S100a9, Samm50, Scarb1, Scp2, Sec22b, Secisbp2l, Selenbp1, Selenop,
Selenow, Serf2, Serp1, Serpina11, Slc19a2, Slc22a18, Slc25a10, Slc25a3, Slc25a30, Slc27a2, Slc38a4, Slc7a9, Slco1a1, Slpi, Son, Sptbn1, Srsf5, Stac3, Stat3, Stt3b, Sult2a1, Sumo3, Tars1, Tcp1, Tent4b,
Tfrc, Timm13, Tmed7, Tmed9, Tmem14c, Tmem150a, Tmem176a, Tnfaip1, Tsc22d1, Tubb4b, Txnip, Ubl3, Ubqln1, Ugp2, Ugt2b15, Uqcrh, Urah, Uso1, Vdac2, Wbp1l, Wfdc2, Xpo7, Zbtb7a, Zfp260, Zfp36l1

Gene set: Mifepristone-3 mg/kg in Corn Oil-Rat-Liver-5d
